Gene list: LJP007 HT29 24H-DCC-2036-3.33
Species: Homo sapiens
Database: Enrichr library LINCS L1000 Chem Pert
Set type: genes differentially expressed after treatment with a drug or compound
Resource: https://clue.io/

Up-regulated or higher (107):
- A2M (alpha-2-macroglobulin)
- ABAT (4-aminobutyrate aminotransferase)
- ABCC6 (ATP binding cassette subfamily C member 6)
- ABCG2 (ATP binding cassette subfamily G member 2 (JR blood group))
- AGT (angiotensinogen)
- ALDOC (aldolase, fructose-bisphosphate C)
- AMACR (alpha-methylacyl-CoA racemase)
- AOC1 (amine oxidase copper containing 1)
- ASS1 (argininosuccinate synthase 1)
- BAMBI (BMP and activin membrane bound inhibitor)
- BASP1 (brain abundant membrane attached signal protein 1)
- BEX1 (brain expressed X-linked 1)
- BST2 (bone marrow stromal cell antigen 2)
- BTG2 (BTG anti-proliferation factor 2)
- C3 (complement C3)
- CA12 (carbonic anhydrase 12)
- CALML4 (calmodulin like 4)
- CAPN3 (calpain 3)
- CCPG1 (cell cycle progression 1)
- CETN2 (centrin 2)
- CFB (complement factor B)
- CHD7 (chromodomain helicase DNA binding protein 7)
- CP (ceruloplasmin)
- DBI (diazepam binding inhibitor, acyl-CoA binding protein)
- DDX3Y (DEAD-box helicase 3 Y-linked)
- DDX60 (DExD/H-box helicase 60)
- ECHDC2 (enoyl-CoA hydratase domain containing 2)
- FAM13A (family with sequence similarity 13 member A)
- FCGBP (Fc gamma binding protein)
- FGA (fibrinogen alpha chain)
- FGB (fibrinogen beta chain)
- FGG (fibrinogen gamma chain)
- FOLR1 (folate receptor alpha)
- GALNT12 (polypeptide N-acetylgalactosaminyltransferase 12)
- GLRX (glutaredoxin)
- GNG11 (G protein subunit gamma 11)
- GRAMD2B (GRAM domain containing 2B)
- HERC5 (HECT and RLD domain containing E3 ubiquitin protein ligase 5)
- HERC6 (HECT and RLD domain containing E3 ubiquitin protein ligase family member 6)
- HEY1 (hes related family bHLH transcription factor with YRPW motif 1)
- IDS (iduronate 2-sulfatase)
- IFI27 (interferon alpha inducible protein 27)
- IFI44 (interferon induced protein 44)
- IFI44L (interferon induced protein 44 like)
- IFI6 (interferon alpha inducible protein 6)
- IFIT1 (interferon induced protein with tetratricopeptide repeats 1)
- IFIT3 (interferon induced protein with tetratricopeptide repeats 3)
- IFITM1 (interferon induced transmembrane protein 1)
- INAVA (innate immunity activator)
- ISG15 (ISG15 ubiquitin like modifier)
- ITM2A (integral membrane protein 2A)
- KBTBD11 (kelch repeat and BTB domain containing 11)
- LXN (latexin)
- LY96 (lymphocyte antigen 96)
- MAF (MAF bZIP transcription factor)
- MFAP5 (microfibril associated protein 5)
- MINDY1 (MINDY lysine 48 deubiquitinase 1)
- MSN (moesin)
- MVP (major vault protein)
- MX1 (MX dynamin like GTPase 1)
- MXRA5 (matrix remodeling associated 5)
- NACC2 (NACC family member 2)
- NIPSNAP1 (nipsnap homolog 1)
- NOTCH1 (notch receptor 1)
- NPDC1 (neural proliferation, differentiation and control 1)
- NR4A2 (nuclear receptor subfamily 4 group A member 2)
- NUPR1 (nuclear protein 1, transcriptional regulator)
- OAS1 (2'-5'-oligoadenylate synthetase 1)
- OBSL1 (obscurin like cytoskeletal adaptor 1)
- PBLD (phenazine biosynthesis like protein domain containing)
- PGM1 (phosphoglucomutase 1)
- PHYH (phytanoyl-CoA 2-hydroxylase)
- PLAAT4 (phospholipase A and acyltransferase 4)
- PLAC8 (placenta associated 8)
- PLEKHB1 (pleckstrin homology domain containing B1)
- PNMA2 (PNMA family member 2)
- PTPRM (protein tyrosine phosphatase receptor type M)
- QPCT (glutaminyl-peptide cyclotransferase)
- QPRT (quinolinate phosphoribosyltransferase)
- RARRES1 (retinoic acid receptor responder 1)
- RASSF4 (Ras association domain family member 4)
- RGS1 (regulator of G protein signaling 1)
- RGS16 (regulator of G protein signaling 16)
- RPS27L (ribosomal protein S27 like)
- RPS4Y1 (ribosomal protein S4 Y-linked 1)
- SAMSN1 (SAM domain, SH3 domain and nuclear localization signals 1)
- SCAND1 (SCAN domain containing 1)
- SEL1L3 (SEL1L family member 3)
- SELENBP1 (selenium binding protein 1)
- SFRP1 (secreted frizzled related protein 1)
- SIK1 (salt inducible kinase 1)
- SLC2A3 (solute carrier family 2 member 3)
- SLC4A4 (solute carrier family 4 member 4)
- SLC67A1 (solute carrier family 67 member 1)
- SPAG4 (sperm associated antigen 4)
- SPATA20 (spermatogenesis associated 20)
- SRC (SRC proto-oncogene, non-receptor tyrosine kinase)
- SSR4 (signal sequence receptor subunit 4)
- TCTA (T cell leukemia translocation altered)
- TNS1 (tensin 1)
- TRIM22 (tripartite motif containing 22)
- TSPAN1 (tetraspanin 1)
- USH1C (USH1 protein network component harmonin)
- VIM (vimentin)
- WNK1 (WNK lysine deficient protein kinase 1)
- XAF1 (XIAP associated factor 1)
- YPEL5 (yippee like 5)

Down-regulated or lower (44):
- ACSL1 (acyl-CoA synthetase long chain family member 1)
- ADGRA3 (adhesion G protein-coupled receptor A3)
- ANO1 (anoctamin 1)
- AUTS2 (activator of transcription and developmental regulator AUTS2)
- C6orf62 (chromosome 6 open reading frame 62)
- CASP10 (caspase 10)
- CCNA2 (cyclin A2)
- CEP55 (centrosomal protein 55)
- CORO1A (coronin 1A)
- CXCL8 (C-X-C motif chemokine ligand 8)
- DDX10 (DEAD-box helicase 10)
- DEK (DEK proto-oncogene)
- ENO1 (enolase 1)
- EREG (epiregulin)
- FCER1A (Fc epsilon receptor Ia)
- FKBP5 (FKBP prolyl isomerase 5)
- FOSL1 (FOS like 1, AP-1 transcription factor subunit)
- HBB (hemoglobin subunit beta)
- HMGA1 (high mobility group AT-hook 1)
- HMGB2 (high mobility group box 2)
- IFRD2 (interferon related developmental regulator 2)
- JADE2 (jade family PHD finger 2)
- KIF14 (kinesin family member 14)
- KIF20A (kinesin family member 20A)
- NELL2 (neural EGFL like 2)
- ODC1 (ornithine decarboxylase 1)
- PAICS (phosphoribosylaminoimidazole carboxylase and phosphoribosylaminoimidazolesuccinocarboxamide synthase)
- PARP2 (poly(ADP-ribose) polymerase 2)
- PHLDA1 (pleckstrin homology like domain family A member 1)
- PLK1 (polo like kinase 1)
- PRKCH (protein kinase C eta)
- PSIP1 (PC4 and SRSF1 interacting protein 1)
- REV3L (REV3 like, DNA directed polymerase zeta catalytic subunit)
- RRS1 (regulator of ribosome synthesis 1)
- SCGB2A2 (secretoglobin family 2A member 2)
- SEH1L (SEH1 like nucleoporin)
- SLC38A1 (solute carrier family 38 member 1)
- SPRR1B (small proline rich protein 1B)
- TACC3 (transforming acidic coiled-coil containing protein 3)
- TFAP2B (transcription factor AP-2 beta)
- THBS1 (thrombospondin 1)
- UBE2S (ubiquitin conjugating enzyme E2 S)
- VDAC1 (voltage dependent anion channel 1)
- ZW10 (zw10 kinetochore protein)
